Organism: Homo sapiens
Source: Harmonizome dataset Tahoe Therapeutics Tahoe 100M Perturbation Atlas
Set type: drug perturbation
Association: gene-drug perturbation associations by differential expression of gene following drug perturbation
Measurement: gene expression by RNA-seq

Increased expression (100):
- EFNA5 (ephrin A5)
- PM20D1 (peptidase M20 domain containing 1)
- PDLIM5 (PDZ and LIM domain 5)
- CDH11 (cadherin 11)
- KYNU (kynureninase)
- PSD3 (pleckstrin and Sec7 domain containing 3)
- RASSF8 (Ras association domain family member 8)
- EPB41L3 (erythrocyte membrane protein band 4.1 like 3)
- COL4A5 (collagen type IV alpha 5 chain)
- NPAS2 (neuronal PAS domain protein 2)
- COL8A1 (collagen type VIII alpha 1 chain)
- GRAMD1B (GRAM domain containing 1B)
- NAMPT (nicotinamide phosphoribosyltransferase)
- TRIO (trio Rho guanine nucleotide exchange factor)
- ZEB2 (zinc finger E-box binding homeobox 2)
- COL5A2 (collagen type V alpha 2 chain)
- CD55 (CD55 molecule (Cromer blood group))
- NEK7 (NIMA related kinase 7)
- MYOF (myoferlin)
- SRGAP1 (SLIT-ROBO Rho GTPase activating protein 1)
- GDA (guanine deaminase)
- DOCK4 (dedicator of cytokinesis 4)
- DCBLD2 (discoidin, CUB and LCCL domain containing 2)
- PDE10A (phosphodiesterase 10A)
- ATP2B1 (ATPase plasma membrane Ca2+ transporting 1)
- ESYT2 (extended synaptotagmin 2)
- ELL2 (elongation factor for RNA polymerase II 2)
- COL4A6 (collagen type IV alpha 6 chain)
- LIMCH1 (LIM and calponin homology domains 1)
- CD109 (CD109 molecule)
- FMNL2 (formin like 2)
- GBE1 (1,4-alpha-glucan branching enzyme 1)
- SAMD4A (sterile alpha motif domain containing 4A)
- DYNC1H1 (dynein cytoplasmic 1 heavy chain 1)
- TGFBR1 (transforming growth factor beta receptor 1)
- FNDC3A (fibronectin type III domain containing 3A)
- CRIM1 (cysteine rich transmembrane BMP regulator 1)
- AGFG1 (ArfGAP with FG repeats 1)
- FLNB (filamin B)
- DNER (delta/notch like EGF repeat containing)
- ITPRID2 (ITPR interacting domain containing 2)
- SMAD2 (SMAD family member 2)
- AKAP13 (A-kinase anchoring protein 13)
- SMOC1 (SPARC related modular calcium binding 1)
- BCAR3 (BCAR3 adaptor protein, NSP family member)
- SPTBN1 (spectrin beta, non-erythrocytic 1)
- RGS2 (regulator of G protein signaling 2)
- CTIF (cap binding complex dependent translation initiation factor)
- ABL2 (ABL proto-oncogene 2, non-receptor tyrosine kinase)
- DST (dystonin)
- CDC42BPA (CDC42 binding protein kinase alpha)
- ERRFI1 (ERBB receptor feedback inhibitor 1)
- TNFAIP3 (TNF alpha induced protein 3)
- NR3C1 (nuclear receptor subfamily 3 group C member 1)
- ATP13A3 (ATPase 13A3)
- EPHA4 (EPH receptor A4)
- PDE4D (phosphodiesterase 4D)
- ANXA1 (annexin A1)
- PYGL (glycogen phosphorylase L)
- PRKAA2 (protein kinase AMP-activated catalytic subunit alpha 2)
- TGFBI (transforming growth factor beta induced)
- DOCK5 (dedicator of cytokinesis 5)
- MAML3 (mastermind like transcriptional coactivator 3)
- BMP6 (bone morphogenetic protein 6)
- NCKAP1 (NCK associated protein 1)
- DISP1 (dispatched RND transporter family member 1)
- CARD16 (caspase recruitment domain family member 16)
- CXCL8 (C-X-C motif chemokine ligand 8)
- EZR (ezrin)
- CHL1 (cell adhesion molecule L1 like)
- NBAS (NBAS subunit of NRZ tethering complex)
- ARHGAP29 (Rho GTPase activating protein 29)
- FAM13A (family with sequence similarity 13 member A)
- ZC3H11A (zinc finger CCCH-type containing 11A)
- P3H2 (prolyl 3-hydroxylase 2)
- BDNF (brain derived neurotrophic factor)
- FNDC3B (fibronectin type III domain containing 3B)
- TMTC2 (transmembrane O-mannosyltransferase targeting cadherins 2)
- PHLDB2 (pleckstrin homology like domain family B member 2)
- PLCB4 (phospholipase C beta 4)
- TNFRSF19 (TNF receptor superfamily member 19)
- PTPRM (protein tyrosine phosphatase receptor type M)
- SLC2A3 (solute carrier family 2 member 3)
- UTY (ubiquitously transcribed tetratricopeptide repeat containing, Y-linked)
- ADAMTS6 (ADAM metallopeptidase with thrombospondin type 1 motif 6)
- PRELID2 (PRELI domain containing 2)
- TNPO1 (transportin 1)
- MALT1 (MALT1 paracaspase)
- ENTPD7 (ectonucleoside triphosphate diphosphohydrolase 7)
- TANC2 (tetratricopeptide repeat, ankyrin repeat and coiled-coil containing 2)
- GPAT3 (glycerol-3-phosphate acyltransferase 3)
- CEP170 (centrosomal protein 170)
- TNIP1 (TNFAIP3 interacting protein 1)
- CTNNA1 (catenin alpha 1)
- USP9X (ubiquitin specific peptidase 9 X-linked)
- SLC7A2 (solute carrier family 7 member 2)
- MARCHF1 (membrane associated ring-CH-type finger 1)
- ARB2A (ARB2 cotranscriptional regulator A)
- NCAM1 (neural cell adhesion molecule 1)
- CCDC68 (coiled-coil domain containing 68)

Decreased expression (100):
GAPDH, VIM, TPT1, PTMA, HSP90B1, TMSB10, RPS6, RPL35A, RPLP1, RPS8, RPS24, RPL31, FTL, RPL37A, HLA-B, RPS23, RPS13, RPL34, RPS29, RPL7A, RPS19, RPL19, HSP90AA1, RPL26, RPS27A,
HSPA5, RPL38, RPS25, RPL12, RPL11, RPL37, RPL36A, RPS12, RPL23, B2M, RPLP2, EIF1, RPL9, CTSL, RPS16, PKM, HSP90AB1, RPL13A, VDAC1, RPS14, ACTG1, RPS21, RPLP0, RPS27, HSPD1,
RPL36, RPS17, PABPC1, RPS3, RPS11, S100A10, S100A6, NALF1, PDIA3, P4HB, RPS20, DPP10, RPL27A, GNAS, STC1, LDHA, ENO1, RPS5, SQSTM1, HLA-A, RPL8, RPL35, NAP1L1, SCD, CALM1,
CALR, WARS1, KPNB1, VCL, ASH1L, CDH13, TPM4, PDE3A, RPL32, EEF2, RPS10, POTEF, RPL17-C18orf32, IFIT3, RPL28, RPS15, NDRG1, RPL7, RPL30, RAN, UQCRB, RBMS3, WSB1, RPL10A, IFIH1

Gene set: Bergenin_NCI-H460
Bergenin perturbation in NCI-H460 cell line (Tahoe Therapeutics)
